# AB-64-NN66_0.01uM

Organism: Homo sapiens
Source: Harmonizome dataset NIBR DRUG-seq U2OS MoA Box Gene Expression Profiles
Set type: drug perturbation
Association: gene-drug perturbation associations by differential expression of gene following drug perturbation
Measurement: gene expression by RNA-seq

Dose=0.01uM, [1-(2-Chloro-4-ethanesulfonyl-benzyl)-2-methyl-1H-pyrrolo[2,3-b]pyridin-3-yl]-acetic acid, CRTh2 antagonist targeting PTGDR2 (Novartis, 11704178)

Increased expression (11):
- POP5 (POP5 ribonuclease P/MRP subunit)
- CSF3 (colony stimulating factor 3)
- C19orf33 (chromosome 19 open reading frame 33)
- RPL31 (ribosomal protein L31)
- FAU (FAU ubiquitin like and ribosomal protein S30 fusion)
- UQCR10 (ubiquinol-cytochrome c reductase, complex III subunit X)
- UBA52 (ubiquitin A-52 residue ribosomal protein fusion product 1)
- RPLP2 (ribosomal protein lateral stalk subunit P2)
- RPS14 (ribosomal protein S14)
- COX7C (cytochrome c oxidase subunit 7C)
- ATP5MF (ATP synthase membrane subunit f)

Decreased expression (5):
- SNAP47 (synaptosome associated protein 47)
- SPATA2 (spermatogenesis associated 2)
- PTPN14 (protein tyrosine phosphatase non-receptor type 14)
- MOGAT1 (monoacylglycerol O-acyltransferase 1)
- CAMSAP1 (calmodulin regulated spectrin associated protein 1)

Link: https://pubchem.ncbi.nlm.nih.gov/compound/11704178
